Gene set: LJP006 PC3 24H-HG-6-64-01-3.33
Species: Homo sapiens
Database: Enrichr library LINCS L1000 Chem Pert
Set type: genes differentially expressed after treatment with a drug or compound
Resource: https://clue.io/

Up-regulated or higher (77):
- A2M (alpha-2-macroglobulin)
- AARS1 (alanyl-tRNA synthetase 1)
- ADGRG6 (adhesion G protein-coupled receptor G6)
- AGR2 (anterior gradient 2, protein disulphide isomerase family member)
- ALDH1A1 (aldehyde dehydrogenase 1 family member A1)
- ALDH1A2 (aldehyde dehydrogenase 1 family member A2)
- ALDH2 (aldehyde dehydrogenase 2 family member)
- ALDH3B1 (aldehyde dehydrogenase 3 family member B1)
- ARSL (arylsulfatase L)
- ASNS (asparagine synthetase (glutamine-hydrolyzing))
- ASS1 (argininosuccinate synthase 1)
- ATF4 (activating transcription factor 4)
- C1orf54 (chromosome 1 open reading frame 54)
- CARS1 (cysteinyl-tRNA synthetase 1)
- CEACAM5 (CEA cell adhesion molecule 5)
- CEACAM6 (CEA cell adhesion molecule 6)
- CEBPB (CCAAT enhancer binding protein beta)
- CHAC1 (ChaC glutathione specific gamma-glutamylcyclotransferase 1)
- COL5A2 (collagen type V alpha 2 chain)
- CTH (cystathionine gamma-lyase)
- DCN (decorin)
- DDIT4 (DNA damage inducible transcript 4)
- DKK1 (dickkopf Wnt signaling pathway inhibitor 1)
- EIF4EBP1 (eukaryotic translation initiation factor 4E binding protein 1)
- EPAS1 (endothelial PAS domain protein 1)
- FGA (fibrinogen alpha chain)
- FGB (fibrinogen beta chain)
- FGG (fibrinogen gamma chain)
- FGL1 (fibrinogen like 1)
- GSN (gelsolin)
- HBP1 (HMG-box transcription factor 1)
- HERPUD1 (homocysteine inducible ER protein with ubiquitin like domain 1)
- HOPX (HOP homeobox)
- HPGD (15-hydroxyprostaglandin dehydrogenase)
- IFNAR1 (interferon alpha and beta receptor subunit 1)
- IGFBP2 (insulin like growth factor binding protein 2)
- IGFBP4 (insulin like growth factor binding protein 4)
- IRS2 (insulin receptor substrate 2)
- LXN (latexin)
- MBNL2 (muscleblind like splicing regulator 2)
- MGP (matrix Gla protein)
- MTHFD2 (methylenetetrahydrofolate dehydrogenase (NADP+ dependent) 2, methenyltetrahydrofolate cyclohydrolase)
- MTUS1 (microtubule associated scaffold protein 1)
- MUC5B (mucin 5B, oligomeric mucus/gel-forming)
- NFATC3 (nuclear factor of activated T cells 3)
- NIBAN1 (niban apoptosis regulator 1)
- NR4A2 (nuclear receptor subfamily 4 group A member 2)
- NUPR1 (nuclear protein 1, transcriptional regulator)
- OSBPL1A (oxysterol binding protein like 1A)
- PCK2 (phosphoenolpyruvate carboxykinase 2, mitochondrial)
- PDGFD (platelet derived growth factor D)
- PHGDH (phosphoglycerate dehydrogenase)
- PLSCR4 (phospholipid scramblase 4)
- PON3 (paraoxonase 3)
- PSAT1 (phosphoserine aminotransferase 1)
- RARRES1 (retinoic acid receptor responder 1)
- RBKS (ribokinase)
- RGCC (regulator of cell cycle)
- RGS5 (regulator of G protein signaling 5)
- RNF130 (ring finger protein 130)
- S100A12 (S100 calcium binding protein A12)
- S100P (S100 calcium binding protein P)
- SERPINB4 (serpin family B member 4)
- SERPINF1 (serpin family F member 1)
- SLC1A4 (solute carrier family 1 member 4)
- SLC1A5 (solute carrier family 1 member 5)
- SLC7A5 (solute carrier family 7 member 5)
- SPINK1 (serine peptidase inhibitor Kazal type 1)
- SPON2 (spondin 2)
- SPRY1 (sprouty RTK signaling antagonist 1)
- STOM (stomatin)
- TARS1 (threonyl-tRNA synthetase 1)
- TGIF1 (TGFB induced factor homeobox 1)
- TMEM47 (transmembrane protein 47)
- TRIB3 (tribbles pseudokinase 3)
- TSC22D3 (TSC22 domain family member 3)
- YARS1 (tyrosyl-tRNA synthetase 1)

Down-regulated or lower (23):
- IL1B (interleukin 1 beta)
- GLIPR1 (GLI pathogenesis related 1)
- BNIP3 (BCL2 interacting protein 3)
- SCUBE2 (signal peptide, CUB domain and EGF like domain containing 2)
- CERS6 (ceramide synthase 6)
- TEX10 (testis expressed 10)
- CD44 (CD44 molecule (IN blood group))
- CXADR (CXADR cell adhesion molecule)
- TES (testin LIM domain protein)
- GOLGA8A (golgin A8 family member A)
- SPON1 (spondin 1)
- TFRC (transferrin receptor)
- LOC100505650
- WNT5A (Wnt family member 5A)
- P4HA1 (prolyl 4-hydroxylase subunit alpha 1)
- SPOCK1 (SPARC (osteonectin), cwcv and kazal like domains proteoglycan 1)
- CXCL8 (C-X-C motif chemokine ligand 8)
- STK10 (serine/threonine kinase 10)
- MAP4K4 (mitogen-activated protein kinase kinase kinase kinase 4)
- MLLT11 (MLLT11 transcription factor 7 cofactor)
- STC1 (stanniocalcin 1)
- CD36 (CD36 molecule (CD36 blood group))
- EXOSC4 (exosome component 4)
